MEF2A_KD_GDS4759_340_mouse_E16 primary cortical neuron cultures
Mus musculus (genes given as human orthologs), Harmonizome dataset GEO Signatures of Differentially Expressed Genes for Gene Perturbations

Study: GDS4759
Link: http://www.ncbi.nlm.nih.gov/geo/query/acc.cgi?acc=GDS4759
Set type: gene perturbation
Association: gene-gene associations by differential expression of gene A following perturbation of gene B
Measurement: gene expression by microarray

Increased expression (262):
ABCE1, ABTB1, ACAT2, ACO2, ADH5, AGO4, AK1, ALDOC, AP1M1, APOE, ARFGEF2, ARNT, ARV1, ASTN1, ATF5, ATP13A1, ATP5F1A, ATP5MC3, ATP5PD, ATP6AP1, ATP6V0C, ATP8A1, B3GNT1, BASP1, BPNT1,
BPNT2, BTRC, CALY, CBFB, CCKAR, CCL19, CCT4, CCT5, CCT6A, CENPE, CENPN, CENPO, CHRNA5, CHST1, CKS2, COL20A1, COP1, COPB2, COPS3, COPZ1, COX6B1, COXFA4, CST3, DEPDC7, DISP3,
DKK4, DMXL2, DSTN, DTX3, DYNLT5, EDARADD, EEF1A2, EIF3G, EIF5B, ELP2, ELP5, ENDOD1, FAM78B, FARS2, FBP1, FBXO21, FCF1, FCMR, FGF16, FKBP1B, FSD1, FTL, GABRB1, GADD45A, GCM2,
GCSH, GMFB, GP1BB, GPR137B, GPR18, GPX4, GRM3, GTF3A, HACL2, HARS1, HEATR5A, HIGD2A, HNRNPC, HNRNPUL2, HPCAL4, HPRT1, HSBP1, HYCC1, ICAM5, IGSF21, IL2, IL9, IMPA2, ISCU, ITM2C,
JAGN1, KATNA1, KBTBD4, KCNG2, LMO1, LOC729800, LRRC58, LTV1, MANF, MAP10, MBTPS1, MBTPS2, MCTS1, MIA2, MID1IP1, MORF4L2, MPC1, MRPL10, MRPS6, MYNN, NAP1L3, NBAS, NCKAP1, NDUFA13, NDUFA8,
NDUFV3, NEGR1, NINJ2, NMNAT2, NNAT, NPB, NRSN2, NUP133, NUP214, OAZ1, OC90, OLFM1, PDE6H, PDE7B, PDHA1, PDXP, PDZD2, PFKM, PGAM5, PGK1, PHLDB1, PIP4P2, PLA2G7, PLD1, PLEKHG2,
PLXNA2, PODXL2, POFUT3, POU4F3, PPIA, PPIL1, PPM1M, PPP1R36, PPP2R1A, PPP6C, PRDX5, PRICKLE2, PRKACA, PRMT5, PROCA1, PSMA7, PSMB2, PSMB6, RAB3A, RABAC1, RAC3, RAMAC, RHBDD3, RHOF, RIPK4,
ROBO3, RPL10A, RPL11, RPL15, RPL18, RPL18A, RPL36AL, RPL38, RPL4, RPL8, RPLP0, RPS12, RPS14, RPS19, RPS26, RPS27A, RPS29, RPS8, RRP15, RSL1D1, RTN1, S100A13, SCARF1, SEC11C, SELENBP1,
SERINC1, SH3BGRL3, SH3GL3, SIDT1, SIDT2, SLC12A2, SLC12A8, SLC35B1, SLC35D1, SLC35D4, SLC4A8, SLCO6A1, SLMAP, SSH2, SSTR3, STAT1, STMND1, STRN3, STUB1, SURF6, TACC2, TAGLN3, TARDBP, TBCB, TBK1,
TIMM8B, TIMM9, TMA7, TMEM106C, TMEM160, TMEM205, TMEM50A, TMX2, TNS1, TNS4, TRAPPC2, TRIB2, TSPAN13, TTC14, TUBB, TUBB2A, TUBB2B, TUSC3, UBAC2, UBE2E1, UGDH, UQCR11, UQCRC1, VBP1, VCP,
WASHC1, WDFY3, WIF1, WNT2B, YWHAG, YWHAH, ZCCHC9, ZFP36L1, ZNF12, ZNF524, ZNRF2, ZP1

Decreased expression (215):
TMEM86A VIT STOM XKR5 TBC1D25 KREMEN1 KERA FDFT1 TYW2 EIF2D FAM107A ZNF217 ACTRT2 VWC2 ITPA FASTKD4 SCIN IMPA1 GCHFR SERPING1 TNNC2 PON1 RICTOR SYNGR4 SNAI1
KCNH5 KRT27 LCORL TLR1 CELA2A RFX7 LIM2 VAMP8 C1QTNF3 API5 HIF3A HEY2 RAI2 TCL1A FAH SLC25A41 THOC5 AADAC SCN11A SLU7 DTWD2 TFAP2E PGC NRIP2 CRH
TWSG1 BCS1L TXK RPS6KC1 ALLC PKN1 CNN1 LHX2 SLC17A3 OLFML2A CLCN1 MAOB GRM1 ECSCR OSCP1 ATAD3A FAM199X NFE2 MYH2 ARFIP1 IFI30 GJA1 CLIC6 ZNF558 CALML5
TUFT1 DNAI3 SPAM1 GNAT1 WDHD1 PASK TENT5C FGG ICAM2 MRGPRX2 ERICH3 GIMAP7 KRT26 CTRB2 PHF21A ADRB2 CPNE9 SMUG1 TAF1A HNF1B CNOT4 ZNFX1 ATG2A SLAMF8 TTC36
KRT20 AGTR2 MFAP3 B3GNT6 PHF12 SIGLEC9 ROBO4 CYP1A2 RNASE1 CASP1 TPSG1 TNNI3K ALAS2 ITGAM VPS53 SERPINA6 BIN3 SGMS1 TNFSF4 PLG ALOX15B TMEM44 DENND1B MARVELD2 ULBP1
FYB1 ENTPD7 RHOT2 FMO1 HSPB9 SMARCB1 ARHGAP28 NOL11 DPPA5 PLEKHG5 AMBP KCNK5 CAPN15 BBS9 CLK2 MAN1C1 PRRG1 ESRP1 MED24 SERPINB1 TACSTD2 EML3 GUCY1A1 BHMT PCM1
ZNF750 CHCHD5 FAM47E ZNF703 CTXN3 TBL2 UIMC1 KRI1 GSN ZNF25 ANXA3 GPR158 AFAP1 CRABP2 RORC GSTA3 C5 ADAMTSL4 PPP1R14A AGMO TNFRSF13B UBE2U TREH XDH ARHGAP12
GK2 PSMC6 MAEL TMT1B UBQLN3 MCM4 OLFML1 CREBL2 SLC12A6 NMUR2 TEKT4 SLC18A3 ADO MBOAT4 ANKRD29 CLK3 CENPI WHRN ADAM32 OCA2 BIRC3 AUH MBD3L1 PTAR1 MED19
FAM114A1 ZCCHC24 TNFRSF18 CHST15 SETD6 P2RY6 NANOG CDH1 TMPRSS13 BARX2 PIWIL1 PHOX2A TDRD5 HBZ ZFYVE1
